CPC007 MCF7 6H-stock1s-53863-10.0
Homo sapiens, Enrichr library LINCS L1000 Chem Pert

Set type: genes differentially expressed after treatment with a drug or compound
Resource: https://clue.io/

Up-regulated or higher (20):
PPARG CHRNA9 MELK DICER1 IGFBP1 DMWD DMPK ACRV1 IGFBP2 AGL RFC2 KIF18B DTX2 CD81 EPB41L1 PTK2B HSPH1 DLGAP4 TMEM258 PDIA6

Down-regulated or lower (19):
ARID4B, ASB4, BCL7A, BLNK, BTF3, CCHCR1, CCNC, CCNH, CLEC7A, EIF3M, EIF5A, FPGS, GNAT1, HESX1, HOXD3, ILK, IREB2, TM4SF1, ZNF451
